Regulation of LDL uptake in HuH-7, lipoprotein-rich culture conditions
Homo sapiens, BioGRID ORCS

KO of genes with significant negative score cause decreased LDL accumulation, KO of genes with a significant positive score cause increased LDL accumulation in LDL rich culture conditions

Cells: HuH-7 (Hepatoma Cell Line)
Setup: Timecourse, 14 Days, lipoprotein-rich culture conditions
Phenotype: protein/peptide accumulation
Library: CRISPRn targeted library (Ginsburg, 2021) (CRISPRn, knockout, Cas9)
Format: Pool, phenotype screen
Genes scored: 1752
Analysis: MaGeCK
Hit criterion: Score.2 (FDR) < 0.05 OR Score.4 (FDR) < 0.05
Study: Emmer BT (2021), PMID 33513160

Hits (125):
- LDLR (low density lipoprotein receptor): MAGeCK neg score 4.67e-35
- SCARB1 (scavenger receptor class B member 1): MAGeCK neg score 5.32e-14
- HNF4A (hepatocyte nuclear factor 4 alpha): MAGeCK neg score 8.08e-14
- SCAP (SREBF chaperone): MAGeCK neg score 1.28e-13
- CDIPT (CDP-diacylglycerol--inositol 3-phosphatidyltransferase): MAGeCK neg score 2.69e-13
- STK11 (serine/threonine kinase 11): MAGeCK neg score 3.42e-12
- VMA22 (vacuolar ATPase assembly factor VMA22): MAGeCK neg score 1.44e-11
- TAF2 (TATA-box binding protein associated factor 2): MAGeCK neg score 1.85e-11
- CHD7 (chromodomain helicase DNA binding protein 7): MAGeCK neg score 7.06e-11
- GDI2 (GDP dissociation inhibitor 2): MAGeCK neg score 6.35e-10
- MBTPS1 (membrane bound transcription factor peptidase, site 1): MAGeCK neg score 7.7e-10
- HNRNPU (heterogeneous nuclear ribonucleoprotein U): MAGeCK neg score 1.35e-09
- CCDC22 (CCC complex scaffolding subunit CCDC22): MAGeCK neg score 2.59e-09
- AP2M1 (adaptor related protein complex 2 subunit mu 1): MAGeCK neg score 2.61e-09
- ATP11A (ATPase phospholipid transporting 11A): MAGeCK neg score 3.16e-09
- CSNK1A1 (casein kinase 1 alpha 1): MAGeCK neg score 3.81e-09
- AXIN1 (axin 1): MAGeCK neg score 6.38e-09
- DCPS (decapping enzyme, scavenger): MAGeCK neg score 1.53e-08
- STX4 (syntaxin 4): MAGeCK neg score 2.42e-08
- SETDB1 (SET domain bifurcated histone lysine methyltransferase 1): MAGeCK neg score 2.59e-08
- INTS1 (integrator complex subunit 1): MAGeCK neg score 3.56e-08
- MPDU1 (mannose-P-dolichol utilization defect 1): MAGeCK neg score 3.8e-08
- ELOF1 (elongation factor 1): MAGeCK neg score 4.11e-08
- FNDC3B (fibronectin type III domain containing 3B): MAGeCK neg score 4.5e-08
- TAF8 (TATA-box binding protein associated factor 8): MAGeCK neg score 5.05e-08
- GAPDH (glyceraldehyde-3-phosphate dehydrogenase): MAGeCK neg score 1.14e-07
- PIK3C3 (phosphatidylinositol 3-kinase catalytic subunit type 3): MAGeCK neg score 1.48e-07
- MIR6886 (microRNA 6886): MAGeCK neg score 1.78e-07
- VPS35L (VPS35 endosomal protein sorting factor like): MAGeCK neg score 2.18e-07
- EXOC8 (exocyst complex component 8): MAGeCK neg score 3.26e-07
- SUMO2 (small ubiquitin like modifier 2): MAGeCK neg score 8.15e-07
- DHRSX (dehydrogenase/reductase X-linked): MAGeCK neg score 8.15e-07
- KMT2D (lysine methyltransferase 2D): MAGeCK neg score 8.93e-07
- RACK1 (receptor for activated C kinase 1): MAGeCK neg score 1.03e-06
- WDR7 (WD repeat domain 7): MAGeCK neg score 1.05e-06
- TAF10 (TATA-box binding protein associated factor 10): MAGeCK neg score 1.16e-06
- GAGE12B (G antigen 12B): MAGeCK neg score 1.17e-06
- KDM6A (lysine demethylase 6A): MAGeCK neg score 1.27e-06
- MBTPS2 (membrane bound transcription factor peptidase, site 2): MAGeCK neg score 1.41e-06
- GET4 (guided entry of tail-anchored proteins factor 4): MAGeCK neg score 1.72e-06
- CTNNBIP1 (catenin beta interacting protein 1): MAGeCK neg score 1.84e-06
- STT3A (STT3 oligosaccharyltransferase complex catalytic subunit A): MAGeCK neg score 1.93e-06
- EXOC1 (exocyst complex component 1): MAGeCK neg score 2.32e-06
- MSTO1 (misato mitochondrial distribution and morphology regulator 1): MAGeCK neg score 2.85e-06
- GAGE1 (G antigen 1): MAGeCK neg score 3.13e-06
- GTF2A2 (general transcription factor IIA subunit 2): MAGeCK neg score 5.37e-06
- MED26 (mediator complex subunit 26): MAGeCK neg score 6.27e-06
- LAS1L (LAS1 like ribosome biogenesis factor): MAGeCK neg score 6.53e-06
- SETD1A (SET domain containing 1A, histone lysine methyltransferase): MAGeCK neg score 7.23e-06
- EXOC2 (exocyst complex component 2): MAGeCK neg score 7.29e-06
- PRMT1 (protein arginine methyltransferase 1): MAGeCK neg score 7.35e-06
- CEBPA (CCAAT enhancer binding protein alpha): MAGeCK neg score 8.52e-06
- UVRAG (UV radiation resistance associated): MAGeCK neg score 8.68e-06
- DPAGT1 (dolichyl-phosphate N-acetylglucosaminephosphotransferase 1): MAGeCK neg score 8.89e-06
- PFDN2 (prefoldin subunit 2): MAGeCK neg score 8.98e-06
- GPN2 (GPN-loop GTPase 2): MAGeCK neg score 1.13e-05
- SRCAP (Snf2 related CREBBP activator protein): MAGeCK neg score 1.17e-05
- MTA2 (metastasis associated 1 family member 2): MAGeCK neg score 1.17e-05
- PIAS1 (protein inhibitor of activated STAT 1): MAGeCK neg score 1.24e-05
- UBA2 (ubiquitin like modifier activating enzyme 2): MAGeCK neg score 1.46e-05
- NCOR1 (nuclear receptor corepressor 1): MAGeCK neg score 1.52e-05
- USP22 (ubiquitin specific peptidase 22): MAGeCK neg score 1.59e-05
- STRAP (serine/threonine kinase receptor associated protein): MAGeCK neg score 1.67e-05
- GNB1L (G protein subunit beta 1 like): MAGeCK neg score 1.71e-05
- HYOU1 (hypoxia up-regulated 1): MAGeCK neg score 3.03e-05
- WDR18 (WD repeat domain 18): MAGeCK neg score 4.36e-05
- NOP16 (NOP16 nucleolar protein): MAGeCK neg score 4.79e-05
- MGAT1 (alpha-1,3-mannosyl-glycoprotein 2-beta-N-acetylglucosaminyltransferase): MAGeCK neg score 5.17e-05
- COMMD3 (COMM domain containing 3): MAGeCK neg score 5.21e-05
- EXOC7 (exocyst complex component 7): MAGeCK neg score 6.2e-05
- HYPK (huntingtin interacting protein K): MAGeCK neg score 6.98e-05
- ACTR3 (actin related protein 3): MAGeCK neg score 8.01e-05
- GPN3 (GPN-loop GTPase 3): MAGeCK neg score 8.34e-05
- RCC1L (RCC1 like): MAGeCK neg score 8.46e-05
- EIF2B4 (eukaryotic translation initiation factor 2B subunit delta): MAGeCK neg score 8.55e-05
- NDUFA13 (NADH:ubiquinone oxidoreductase subunit A13): MAGeCK neg score 9.52e-05
- TAF1 (TATA-box binding protein associated factor 1): MAGeCK neg score 0.00011
- HAVCR1 (hepatitis A virus cellular receptor 1): MAGeCK neg score 0.000114
- EXOC3 (exocyst complex component 3): MAGeCK neg score 0.000121
- MED20 (mediator complex subunit 20): MAGeCK neg score 0.000135
- MESD (mesoderm development LRP chaperone): MAGeCK neg score 0.000138
- CFAP298 (cilia and flagella associated protein 298): MAGeCK neg score 0.000147
- PPIL2 (peptidylprolyl isomerase like 2): MAGeCK neg score 0.000154
- CHMP1A (charged multivesicular body protein 1A): MAGeCK neg score 0.00017
- MED8 (mediator complex subunit 8): MAGeCK neg score 0.00017
- CABIN1 (calcineurin binding protein 1): MAGeCK neg score 0.00017
- CDC50A (cell division cycle 50 P4-ATPase accessory subunit A): MAGeCK neg score 0.000175
- GMPPB (GDP-mannose pyrophosphorylase B): MAGeCK neg score 0.000175
- POLRMT (RNA polymerase mitochondrial): MAGeCK neg score 0.000199
- INTS12 (integrator complex subunit 12): MAGeCK neg score 0.000218
- CDC73 (cell division cycle 73): MAGeCK neg score 0.00026
- POLR3C (RNA polymerase III subunit C): MAGeCK neg score 0.000263
- RAB10 (RAB10, member RAS oncogene family): MAGeCK neg score 0.000275
- RABIF (RAB interacting factor): MAGeCK neg score 0.000297
- GTF2H3 (general transcription factor IIH subunit 3): MAGeCK neg score 0.000303
- UXT (ubiquitously expressed prefoldin like chaperone): MAGeCK neg score 0.000311
- TMEM253 (transmembrane protein 253): MAGeCK neg score 0.91
- TGIF1 (TGFB induced factor homeobox 1): MAGeCK neg score 0.983
- EPHA2 (EPH receptor A2): MAGeCK neg score 0.992
- IREB2 (iron responsive element binding protein 2): MAGeCK neg score 0.994
- CAB39 (calcium binding protein 39): MAGeCK neg score 0.994
- SQLE (squalene epoxidase): MAGeCK neg score 0.995
- CDH1 (cadherin 1): MAGeCK neg score 0.998
- GPBP1L1 (GC-rich promoter binding protein 1 like 1): MAGeCK neg score 0.999
- TSPYL4 (TSPY like 4): MAGeCK neg score 0.999
- VOPP1 (VOPP1 WW domain binding protein): MAGeCK neg score 0.999
- PEX6 (peroxisomal biogenesis factor 6): MAGeCK neg score 1
- EGLN2 (egl-9 family hypoxia inducible factor 2): MAGeCK neg score 1
- DYNLL1 (dynein light chain LC8-type 1): MAGeCK neg score 1
- CHP1 (calcineurin like EF-hand protein 1): MAGeCK neg score 1
- LSS (lanosterol synthase): MAGeCK neg score 1
- LRRC8A (leucine rich repeat containing 8 VRAC subunit A): MAGeCK neg score 1
- RALGAPB (Ral GTPase activating protein non-catalytic subunit beta): MAGeCK neg score 1
- CARM1 (coactivator associated arginine methyltransferase 1): MAGeCK neg score 1
- IRF2BP2 (interferon regulatory factor 2 binding protein 2): MAGeCK neg score 1
- EHD2 (EH domain containing 2): MAGeCK neg score 1
- FAM110D (family with sequence similarity 110 member D): MAGeCK neg score 1
- MLLT1 (MLLT1 super elongation complex subunit): MAGeCK neg score 1
- TFRC (transferrin receptor): MAGeCK neg score 1
- GPAT4 (glycerol-3-phosphate acyltransferase 4): MAGeCK neg score 1
- STK40 (serine/threonine kinase 40): MAGeCK neg score 1
- H2BC7 (H2B clustered histone 7): MAGeCK neg score 1
- TAOK1 (TAO kinase 1): MAGeCK neg score 1
- PDCD10 (programmed cell death 10): MAGeCK neg score 1
- MYLIP (myosin regulatory light chain interacting protein): MAGeCK neg score 1
